# SB-415286

Organism: Homo sapiens
Source: Enrichr library LINCS L1000 Chem Pert Consensus Sigs
Set type: genes differentially expressed after treatment with a drug or compound
Resource: https://maayanlab.cloud/sigcom-lincs/#/Download

Up-regulated or higher (246):
ABCC3, ABCE1, ABCG2, ACKR3, ADAM12, ADGRL4, AHNAK2, AKAP11, AKR1B10, ALG5, ALG8, AMD1, ANK2, APEH, ARPC1A, ASAP2, ASPH, B4GAT1, BBOX1, BCAP29, BHLHE41, BMI1, BOP1, BTN3A3, C1QBP,
CA12, CAD, CALD1, CCDC86, CCL13, CCL2, CCL20, CD40, CD69, CDCP1, CHD7, CHEK2, CHI3L2, CHL1, CLGN, CLIC2, CLNS1A, COG7, COL7A1, COXFA4L2, CPVL, CRY1, CSRP2, CXCL1, CXCL11,
CXCL13, CXCL14, CXCL5, CXCL8, CYC1, CYCS, DDX56, DHRS11, DKC1, DLD, DLG5, DNAJC12, DUSP7, EAF2, EIF2S1, EIF2S3, ELK3, EMP1, ENO2, ESR1, EXOSC4, EYA2, F12, FABP4, FAM107A,
FASTKD1, FCGBP, FCGR2B, FGF1, FJX1, FOSL1, FRZB, FYB1, GBP1, GFAP, GGCT, GJA1, GLIPR1, GNL3, GPER1, GPHN, GPX3, GREM1, GRIA2, GRWD1, GUCY1A1, HAT1, HEY1, HLA-DQA1, HMGA2,
HMOX1, HNMT, HSPA8, IER3, IFRD2, IL1RAP, IMPDH2, ITGA4, ITGAV, KCTD12, LAMA5, LAMB3, LAMC2, LAPTM4B, LCP1, LY75, LYPLA1, MAFB, MAGEA12, MAGEA3, MAGEA6, MAK16, MAP2K6, MAP7, ME2,
MERTK, METRN, MFN1, MLX, MMD, MMP10, MMP12, MMP3, MREG, MRPL15, MRPL3, MRPS16, MRTO4, MS4A4A, MUC16, MUC5B, MXRA5, NEBL, NETO2, NME1, NOC3L, NOP16, NOP56, NPAS2, NR2F1,
NRP1, NTRK2, NVL, ODC1, PAK1, PALLD, PCGF2, PCOLCE2, PDZRN3, PECR, PER2, PI3, PLAT, PLGRKT, PLXDC1, PNMA1, PODXL, PPIF, PPRC1, PREB, PRR7, PRSS21, PSMA3, PSMB9, PSTPIP2,
PTGER4, PTPRM, PUS7, QDPR, RAB27A, RAMP1, RBBP8, RCAN1, RCN1, RFK, RGS5, RHOBTB1, RNASE6, ROCK2, RPL10, RRP12, RRS1, S100A2, SAMD4A, SATB2, SCG2, SCG5, SERPINA1, SLA, SLC1A3,
SLC20A1, SLC30A9, SLC38A6, SLC39A4, SLC39A6, SLC4A4, SLC5A6, SLIRP, SMC1A, SNRPD1, SPATA20, SPCS1, SPEN, SPINK2, SPRY2, SRPRB, SRPX2, STAT5A, STC1, STEAP1, SUB1, TCIM, TFF1, TFRC, TGFA,
THAP12, TIMM13, TM4SF1, TMEM185B, TMOD1, TMX2, TNC, TNFAIP3, TOX3, TPD52, TRAPPC12, TXNDC9, UBE3B, UCHL3, UCP2, VWF, WDR12, WDR3, WDR43, ZBED2, ZFAND1

Down-regulated or lower (244):
ACSL1, ZCCHC8, CDIPT, PHACTR2, INHBE, CDKN1C, LBP, S100A11, MAP3K3, METTL9, BTG1, LPIN2, AHSP, CACNA2D2, APOD, SFTPA2, RPS4Y1, CRISPLD2, PGRMC2, MS4A3, TRIM68, SYBU, DEPDC1, FGFR1, KIF11,
SCGB1A1, SH3BGRL, FGF13, CYB5A, ZFAND5, NOTCH2NLA, KIF14, TAOK3, STAT1, KIF20A, DLGAP5, CDK19, NSG1, TIMP1, DDIT3, SV2C, COL11A1, ST6GALNAC5, OLFM4, RBPMS, CDS1, ELF3, ISG15, RAD21, PSIP1,
SLC35E3, CD99, HBP1, BNIP3L, CFP, CIT, DCN, SARAF, PXDN, POLD4, GNE, E2F2, ELN, ALDH2, SECISBP2L, MOSPD1, PSG5, GMPR, CCDC28A, DNAJB1, MED13, DLK1, TRIM22, ZNF281, SFTPB,
ORAI3, RIPOR2, OSR2, TMEM123, SAP30, PSAT1, HAL, FLRT3, ID2, SLC24A3, CEBPB, SLC37A4, ADIPOR1, IRS2, PACSIN2, IFI44L, SERPING1, LGALS3, INHBA, ACAT2, AVPI1, RGS13, DAPK1, STK38, CREG1,
ADGRG2, NUSAP1, DHCR24, ARL6IP1, KIF18A, EIF1AY, CFD, TPSB2, TTK, FSTL1, BASP1, ZBTB18, CADM1, GULP1, CYP1B1, MT1E, RTN2, ORC6, KRT18, COL2A1, DDX3Y, STAG2, DHX40, SNAP23, IFITM2,
STK26, DNAJA3, SOAT1, PCP4, MX1, ERBB3, FBXO5, SPC25, NUDT9, NEFM, WIPI2, NCAPG, GLRX, SIRT1, SYNE2, TLK2, IL1R1, IGFBP5, E2F8, CUX1, MKRN1, VPREB3, IMPA2, S100P, GOLM1,
HSPA1A, FZD2, TMSB15A, MYBL1, GDF15, NMU, CD55, STAR, CDC42EP3, CITED2, SYT1, NUPR1, CEACAM6, IFITM3, GTSE1, MSMO1, GAREM1, CSRP1, SLC38A2, EFNA1, NPTX2, HERPUD1, TLE4, FN1, EPHX1,
JCHAIN, MKI67, NDC80, RRAGC, HMGB3, GNLY, PHF3, TUBA1A, NR4A1, CALCA, SERINC5, CHAC1, DNAJB6, TXNIP, DSP, CYP11A1, RNF19B, LGALS1, FOXO4, GADD45B, KIF23, CTH, FBXO21, UBB, EP300,
FAXDC2, CDKN2C, ASPM, KDM5D, MID1IP1, BCL2L13, STIL, NADK, KLHL21, GABARAPL1, TPSAB1, TMPO, WDTC1, BAG3, TAX1BP1, CCNG2, HSD17B2, SGK1, S100A12, TGIF1, RACGAP1, PLA1A, NR4A2, PPM1B, TNFSF10,
CRISP3, PDGFD, PLEKHA5, SCNN1A, EZR, PTGDS, PHIP, IFITM1, SIRT3, RABEP2, PTGIS, NRGN, PAFAH1B1, FBLN1, DNAJB2, PIAS1, HSD17B7, GSTA1, MMP2
